# Stimulated Monophosphoryl Lipid Mpla GSE111730 2

Organism: Mus musculus
Source: Enrichr library RNAseq Automatic GEO Signatures Mouse
Set type: genes differentially expressed between conditions of a GEO RNA-seq study

Up-regulated or higher (250):
Bhlhe41, Plxna1, Oas3, Nrp2, Nlrc5, Sh3bp5, Clec4e, Phf11d, Fth1, Slfn2, Slc6a8, Ifi206, Cd52, Ccl3, Slamf7, Plekhm3, Isg15, Slfn8, Plxnd1, Pou2f2, Por, Cflar, Ccl4, Slc15a3, Ifitm3,
B2m, Rbpj, Slc2a6, Xdh, Skil, Phlpp1, H2-T22, Ctsz, Src, Dst, Adgre1, Acp5, Pla2g7, Helz2, Ddx60, H2-Q4, Oasl1, Nupr1, Parp14, Gpd2, Ddit3, Dusp4, Ell2, Msr1, Rap2b,
Sdc1, Gpr162, Cd33, St3gal1, Ms4a4c, H2-K1, Mllt6, Mcoln2, Coq8a, P4ha1, Slc31a2, Ifi35, Mmp14, Irgm1, Ifi209, Dtx3l, Ifit2, H2-Q7, Irf7, Cpd, Nfkb2, Ikbke, Ifit3, Gm12250, Ptms,
Ebi3, Fgl2, Zbp1, Tnip1, Nadk, Id2, Gbp2, Jak2, Slc11a1, Oas1a, Dcp2, Phf11b, Rtp4, Lilrb4a, Rnf149, Arl5c, H2-M3, Ppfibp2, H2-T23, Rasgef1b, Cyfip2, Pira2, Ly6e, Tap1, Marcksl1,
Ets2, Plk2, Rac2, Tnfrsf1b, Ifi205, Sod2, Ifit3b, Cmpk2, Nr1h3, H2-D1, Bcl2l1, Mdm2, Gbp6, Zc3h12c, Ccrl2, Slfn5, Cfb, Sema4d, Cd74, Tent5c, Ass1, Gvin1, Parp9, Glrx, Ifi47,
Nfkbia, Ptges, Rsad2, Mx1, Lilrb4b, Pik3r5, Ly9, Ifrd1, Traf1, Ampd3, Syk, Cln5, Siglece, Lgals3bp, Parp11, Lst1, Slc13a3, Trim34a, Epsti1, Cp, Il18bp, Tor3a, Fnbp1l, Bst2, Xylt2,
Rab20, Tnfaip3, Pilrb1, Xaf1, Ptprc, Nfkbie, Pld4, Slc7a11, Irak3, Osbpl3, Ptk2b, Cd72, Hcls1, H2-Aa, Ncf4, Il2rg, Pilra, Trim30d, Sgk1, Acp2, Ifi213, Pfkfb3, Acsl1, Aif1, Hck,
Ms4a6d, Erap1, Rigi, Marco, Ccl5, H2-Q6, Tlr2, Iigp1, Ifi211, Tnf, Trim30a, Ca13, Rnf19b, H2-Ab1, Itgb7, Cxcl16, Tnip3, Ddx21, Vasp, Slc11a2, Lox, Stat1, Prkcb, Psmb8, Cd55,
Oas1g, Fpr2, Nfe2l2, Aoah, Lmo4, C3, Sqstm1, Slc28a2, GM14548, Tank, Ralgds, Saa3, Pik3ap1, Sp110, Gsap, Acod1, Pgap2, Cyria, Icam1, Rnf213, Ehd1, Ifi208, Ifi44, Tgtp2, Ifit1,
Ifih1, Fyb1, Slco3a1, Plagl2, Cipc, Serp1, Bcl2a1d, Znfx1, Cst7, H2-M2, H2-T24, Il1rn, Clec4a1, Nfkbiz, Serpinb8, Fpr1, Lhfpl2, Cybb, Usp18, Herc6, Jade2, Rgl1, Clcn7, Itga5, Cd274

Down-regulated or lower (250):
Abcd2, Abhd12, Adam19, Adgre4, Adgre5, Aldh2, Aldh9a1, Anapc15, Ank, Anp32e, Antxr2, Ap1b1, Ap2a2, Aplp2, Arhgap18, Arhgap19, Arrdc3, Aspm, Atosa, Atp6v0d2, Atrnl1, Birc5, Blvrb, Bmf, Bmp2,
Bmyc, CAAA01147332.1, Cacna1a, Cadm1, Ccnb2, Cd163, Cd28, Cd300a, Cd300lb, Cd5l, Cd9, Cdkn1b, Cdkn2c, Cebpa, Cenpa, Cenpf, Cfh, Chn2, Clec10a, Clec4n, Clec7a, Cmah, Colec12, Coxfa4, Cracr2b,
Creb3l2, Crip1, Cryl1, Csad, Cst3, Ctdsp2, Ctla2a, Ctla2b, Ctsf, Cyp27a1, Cytip, Dbp, Deptor, Dgka, Dhrs3, Dmpk, Eef2k, Eid1, Emb, Emp1, Emp2, Enc1, Engase, Enpp1, Entpd1,
Ephx1, Etl4, F13a1, Fat3, Fcgr3, Fcgrt, Fcrl2, Foxo3, Frat1, Frat2, Frmd6, Fuca1, Fzd7, Gab1, Gabarapl1, Galc, Gas6, Gatm, Glul, Gpr155, Gpr160, Gpr183, Gpr34, Gprc5c, Gyg1,
H2az1, H2az2, Hacd4, Heatr5a, Hfe, Hgsnat, Hmga2, Hmgb2, Hmgn1, Hmgn2, Hpgd, Idh1, Igf1, Igfbp4, Ighm, Il6ra, Il6st, Ints6l, Ip6k1, Itga4, Itga6, Itgax, Ivns1abp, Kank2, Kctd12b,
Kif20a, Kif23, Kif3a, Lama3, Lifr, Lpin1, Lsp1, Lyz2, Man2a2, Man2b1, Mef2c, Megf9, Mertk, Mettl27, Mgst1, Mindy1, Mpc1, Mrc1, Ms4a4a, mt-Co3, mt-Cytb, mt-Nd3, Mt1, Mtrnr2l7, Mturn,
Mxd4, Nab2, Nat8l, Ndrg1, Nkiras2, Nlrp1b, Noct, Npas2, Nrp1, Nxpe5, Id3, Osbpl11, Otulinl, Oxct1, Pccb, Pck2, Pcp4l1, Pdcd4, Pde1c, Pde3b, Pdgfc, Peli2, Per3, Pf4, Pik3ip1,
Pink1, Plxdc2, Ppic, Pros1, Ptgr3, Ptgs1, Rabgap1l, Ramp1, Rasgrp3, Rassf3, Rcbtb2, Reps2, Rgs10, Rgs2, Rhobtb1, Rnf144b, Rnf150, Rpl22l1, Rtn4rl1, Samd4, Sat1, Selenop, Serinc3, Serinc5, Serpinb6a,
Serpine2, Sesn1, Sft2d2, Slc26a11, Slc37a2, Slc40a1, Slc46a3, Slc66a2, Slc9a7, Slc9a9, Slco2b1, Slit1, Smagp, Smo, Snx5, Socs6, Sord, Sort1, Sox4, Sptssa, St6gal1, St8sia4, Stab1, Stab2, Sulf2,
Sult1a1, Tbc1d16, Tbxas1, Tceal9, Tcp11l2, Tifab, Tm6sf1, Tmem154, Tmem273, Tox2, Trf, Trim47, Tsc22d3, Tubb2a, Tubb6, Txnip, Vgll4, Vsir, Vwf, Wwp1, Ypel2, Zfp36l1, Zfp395, Zfyve28, Zyx

Study: GSE111730
